# SARS-dORF6_96Hour_23935999_GSE47960

Organism: Homo sapiens
Source: Harmonizome dataset GEO Signatures of Differentially Expressed Genes for Viral Infections
Set type: virus perturbation
Association: gene-virus associations by differential expression of gene following viral infection
Measurement: gene expression by microarray

Increased expression (300):
NUP62, EIF2AK2, SAFB, IFIT5, RAB11FIP5, IFITM1, SZT2, MX1, ZC3H4, HERC6, TRIM22, AGAP1, DTX3L, MINDY2, SHISA5, CSNK1G2, ZBED4, SRRM2, ZXDC, TMEM8B, UBQLNL, GSE1, TECPR1, MARVELD2, CELSR2,
TRIM44, KRT19, HOOK2, UBE2V1, SCAMP4, PALB2, NPRL3, DLG5, ZNF764, CCDC85C, TPRX1, RTL6, MYO9B, PLAGL2, PRRC2B, HOMEZ, PYGO2, XAF1, IKBKB, FKBP9, TRAF3, ADIPOR2, IDI1, CCNK, DIAPH1,
PLSCR1, FAM234A, LRP10, SRRT, BCS1L, IFITM3, ARHGEF17, TNFRSF1A, RNF31, ZNF212, FBXO41, ADAR, IFI27, SUPT6H, EYA2, GTF2IRD1, PLXNA2, TRIM28, TBL2, IRF9, RBM15B, CAMKK2, OAS3, NCSTN, TIMM29,
BRD7, HDAC4, CDKAL1, WIZ, HECTD4, TTC38, SRPRA, DDX54, RCC2, PCBP1, CHD7, GRK3, TOB2, SLC38A10, UBQLN2, TMEM248, PLXNA1, ZNF234, SLC6A6, HUWE1, OAS2, C1orf56, RPS6KA2, PRR12, PSME2,
BAHCC1, EXOC8, TRAF7, POLDIP2, PAFAH1B1, SCRIB, KDELR1, STAT1, SREBF2, TRANK1, PIP4K2A, ZFAND5, NEK9, CSNK1D, TENT4A, ZCCHC24, PUSL1, TJAP1, RNF213, CGN, FBXL18, GJB2, SAMHD1, HSF1, C1orf226,
MEPCE, BHLHE40, SLFN5, IFI44L, PPM1D, SELENOI, KEAP1, PRPS2, NSD1, IRF2BP2, EHD2, ADPGK, RAI1, DDX60, TRIM14, ASAP2, ABTB3, IFITM2, EGR1, TRAPPC10, TMEM209, MKNK2, INTS3, AARS2, SIPA1L1,
HNRNPUL2, CLN3, HSPA4, RNPS1, PPIL2, KCTD5, PACS2, HDGF, GEMIN4, DHX58, ALG12, ZNF629, C1orf116, HIP1R, ZNF619, NEDD4L, FOS, RERE, NISCH, SH3BP1, RBM3, CLPTM1L, CD81, EXOC7, GIMAP2,
IFIT3, USP40, ANKRD17, SYK, MT1G, NEO1, SAMD9L, PARP12, PRR15, JMY, PHF13, SMNDC1, NPC1, FADS2, GYS1, MIMS1, YWHAB, PHF8, HNRNPD, SP2, ABCF1, RTP4, HCG18, GRN, ARID1A,
HES1, DCAF5, ZBTB3, ULK3, KIF1B, IFIT1, CDK9, CCDC87, RAD54L2, RNF126, LRP5, ZNF707, A4GALT, ZSCAN22, TSPAN14, PLEKHM3, TRIM69, MT2A, WASF2, TACSTD2, LARP1, ASXL2, NUDT19, ANO9, ANKFY1,
AP3D1, MX2, UBR4, SP110, ILF3, B4GALT5, NLRC5, WBP11, DHTKD1, HNRNPL, PBX2, SF3A1, SLC9A3-OT1, AGRN, GCN1, AHDC1, ARHGAP1, FCHSD2, LEMD2, SNX15, DCUN1D3, AFF1, BCL2L11, EGFR, MEGF6,
PARP14, OSBPL2, KHDRBS1, ASH1L-AS1, CLEC16A, TRIM11, RPTOR, NECTIN1, PLEKHM1, TBC1D13, LOC399491, STK24, CREBBP, BCORL1, TCF3, BRD4, IFI44, ZXDA, MGAT1, POGZ, KRAS, CEP104, QSER1, RNF44, RIPK1,
RIGI, RNF187, SMYD5, FUCA1, ABHD15, GALNT7, SPTLC2, LRRC47, UBTF, SUGP2, NRBP2, WIPI2, SCD, TCF7L2, MTHFR, AFG3L1P, PARP9, CRKL, CHERP, RBM22, ZNF333, DDX60L, NLGN2, ATXN7L3, SPEN

Decreased expression (300):
SLC25A16 POLG2 ARL1 SMAD2 KRCC1 POC1B VDAC1 ECHDC1 CDADC1 TMEM183BP TM9SF2 RBM45 COX4I1 EIF1AY TWF1 MRRF GNPDA2 ACYP2 MED4 SEPHS1 BTBD1 NUP37 C11orf58 NMRK1 GTF2A2
MAPKAPK5-AS1 AP5M1 ELP2 NUDT21 RAB2A DCPH1 USP8 TSN PGM3 ZFP1 NPM1 TNPO1 SEPTIN2 CDC5L ZFYVE9 PIK3C3 HDGFL3 CKAP5 DIDO1 NDUFB1 SUPT4H1 MSANTD4 SLC35A5 MINDY3 GNRH1
HAT1 TMX2 HNRNPH2 NUP107 STX12 CDC23 PRPF18 SPG21 COPS3 PEX19 ZNF143 PDZD11 CHD1L WBP4 CTNND1 ACADSB C1D DERA CEP70 WRN API5 FMO4 RPS6P6 RAB11A NR2F2-AS1
FPGT ATG4A MKKS PPP2R5C SPCS2 ELP4 DDX6 LIPT1 SCCPDH RNF185 ANKRA2 CCT8 PRKAB2 ZNF25 ACTR10 MTMR6 CRNKL1 SRGAP3 ZNF436-AS1 RPA2 ZNF830 NRDC MRPS14 HBP1 TMED5
TOMM20 APTX ARMCX5 GALNT1 ARL17A SVIP GNPDA1 LOC644656 NCBP3 DHX9 SDHD ETAA1 OPA1 RWDD1 SCRN1 ABCE1 SLPI GDI2 MRPL40 DHX29 GSTP1 TCEAL1 ORC5 DYNC1I2 STK4
SLC49A4 ZW10 TRPT1 RPS26 ALG13 MRPS35 DHRS7 PTPN11 SPOPL ZNF224 FASTKD3 CREBL2 MTAP COQ9 RUFY2 SEMA3C PTK2 DOCK7 XPO4 UTP18 ALAD PDCD2 VPS72 SNX2 NDUFS1
F8 TADA1 TMEM106B MTARC2 RNASEH2C VPS26A FBXO3 ECHDC2 RARS2 RBBP4 MANEA SRP54 LOC100129406 KPNA2 DRG1 LYSET THAP1 DPH5 BCAP31 ALG14 FANCM CDC16 USO1 UBA2 LOC389705
MRPS28 WASHC3 KRR1 XRCC5 TIMM22 WDR70 TMEM208 ARL6IP6 COPS4 COPS5 MRPL23 TAF9 ACTL6A CMTM6 FOXO4 MFF UBA52 LYRM9 TIMM50 MTREX PMS2P1 GABPB1-AS1 EYA4 TMEM42 PPP1R8
HDHD2 TMEM176A CCDC112 ARIH1 RPS29 LSM3 PLD3 CEP120 TDRD3 WDR45 RBM4B WARS2 GLUD1 MCTS1 TRAPPC11 VPS37A LOC100132167 MCF2L PEX11B MED17 BZW1 ZNF823 ADIPOR1 BCAT2 CHCHD5
PTS AKAP11 SLC25A17 UQCC5 LOC100508226 PPIP5K1 DHRS4 HBS1L CLP1 DNAJC10 SVOPL GGCT CHCHD7 MRPL33 CSTF2T HPF1 NDUFB7 ATP5PO RMND5A DCAF11 ICAM3 CSE1L PLRG1 PPP6R3 ZNF397
TAF2 RPL14 FLJ38668 DANCR CLK4 C1QTNF4 MMS19 PWP1 OBI1 TMEM176B USP48 HNRNPA2B1 RPL26 SRPK2 PRELID3B RPS14 SPHAR SACM1L GOPC PECR RPAIN RPL37A FGFR1OP2 RPS7 VGLL3
ETFDH TALDO1 RPL30 TRAPPC4 PSMD1 STARD3NL ABHD5 COX7A2 CIRBP DTWD1 C15orf40 MEA1 DCTN4 RAD17 USP46 CCDC25 ITCH PMS1 STT3A PAFAH1B2 ANKRD46 ESD NDUFAF2 FAM204A TXNL1

Study: GSE47960
Link: http://www.ncbi.nlm.nih.gov/geo/query/acc.cgi?acc=GSE47960
